Set: CPC012 MCF7 24H-BRD-K82837433-10.0
Species: Homo sapiens
Database: Enrichr library LINCS L1000 Chem Pert
Set type: genes differentially expressed after treatment with a drug or compound
Resource: https://clue.io/

Up-regulated or higher (62):
- CREBBP (CREB binding lysine acetyltransferase)
- ADH5 (alcohol dehydrogenase 5 (class III), chi polypeptide)
- JPT2 (Jupiter microtubule associated homolog 2)
- HOMER2 (homer scaffold protein 2)
- DPYSL4 (dihydropyrimidinase like 4)
- HEMK1 (HemK methyltransferase 1, mitochondrial release factors N(5)-glutamine)
- ESR1 (estrogen receptor 1)
- GRN (granulin precursor)
- BIRC2 (baculoviral IAP repeat containing 2)
- ARHGAP22 (Rho GTPase activating protein 22)
- ALMS1 (ALMS1 centrosome and basal body associated protein)
- ARHGAP19 (Rho GTPase activating protein 19)
- DCK (deoxycytidine kinase)
- KCNJ3 (potassium inwardly rectifying channel subfamily J member 3)
- PPP2R5D (protein phosphatase 2 regulatory subunit B'delta)
- APOE (apolipoprotein E)
- TLCD3A (TLC domain containing 3A)
- NSDHL (NAD(P) dependent 3-beta-hydroxysteroid dehydrogenase NSDHL)
- HTR3A (5-hydroxytryptamine receptor 3A)
- CEP164 (centrosomal protein 164)
- CEP76 (centrosomal protein 76)
- GHR (growth hormone receptor)
- GNL3L (G protein nucleolar 3 like)
- ZXDB (zinc finger X-linked duplicated B)
- ACRV1 (acrosomal vesicle protein 1)
- EPB41L1 (erythrocyte membrane protein band 4.1 like 1)
- NR1H2 (nuclear receptor subfamily 1 group H member 2)
- UBQLN2 (ubiquilin 2)
- ZWILCH (zwilch kinetochore protein)
- NPR2 (natriuretic peptide receptor 2)
- ADAM11 (ADAM metallopeptidase domain 11)
- DDB2 (damage specific DNA binding protein 2)
- GYS1 (glycogen synthase 1)
- SORBS3 (sorbin and SH3 domain containing 3)
- SUGCT (succinyl-CoA:glutarate-CoA transferase)
- ERAL1 (Era like 12S mitochondrial rRNA chaperone 1)
- NR4A3 (nuclear receptor subfamily 4 group A member 3)
- ZWINT (ZW10 interacting kinetochore protein)
- AMDHD2 (amidohydrolase domain containing 2)
- KRT31 (keratin 31)
- PROS1 (protein S)
- ITPR1 (inositol 1,4,5-trisphosphate receptor type 1)
- SPAG7 (sperm associated antigen 7)
- GTF2H3 (general transcription factor IIH subunit 3)
- ARID5B (AT-rich interaction domain 5B)
- ACVR1 (activin A receptor type 1)
- LRP3 (LDL receptor related protein 3)
- CACNG5 (calcium voltage-gated channel auxiliary subunit gamma 5)
- ADAMTS8 (ADAM metallopeptidase with thrombospondin type 1 motif 8)
- NKAPD1 (NKAP domain containing 1)
- FAM163A (family with sequence similarity 163 member A)
- IFT122 (intraflagellar transport 122)
- SYNGR3 (synaptogyrin 3)
- PPP6R1 (protein phosphatase 6 regulatory subunit 1)
- APC2 (APC regulator of Wnt signaling pathway 2)
- CDC14A (cell division cycle 14A)
- CACNG4 (calcium voltage-gated channel auxiliary subunit gamma 4)
- TANC2 (tetratricopeptide repeat, ankyrin repeat and coiled-coil containing 2)
- HUS1 (HUS1 checkpoint clamp component)
- PPP1R17 (protein phosphatase 1 regulatory subunit 17)
- GRK6 (G protein-coupled receptor kinase 6)
- PTPRO (protein tyrosine phosphatase receptor type O)

Down-regulated or lower (33):
- AMPH (amphiphysin)
- ANKRD36BP2 (ankyrin repeat domain 36B pseudogene 2)
- ANXA11 (annexin A11)
- AP1M2 (adaptor related protein complex 1 subunit mu 2)
- ARID4B (AT-rich interaction domain 4B)
- BABAM2 (BRISC and BRCA1 A complex member 2)
- C3 (complement C3)
- CCL5 (C-C motif chemokine ligand 5)
- CD86 (CD86 molecule)
- CHD7 (chromodomain helicase DNA binding protein 7)
- DAXX (death domain associated protein)
- DOCK6 (dedicator of cytokinesis 6)
- DRAM1 (DNA damage regulated autophagy modulator 1)
- EID1 (EP300 interacting inhibitor of differentiation 1)
- FAM13A (family with sequence similarity 13 member A)
- GTF2A1 (general transcription factor IIA subunit 1)
- HNF4A (hepatocyte nuclear factor 4 alpha)
- IL1R1 (interleukin 1 receptor type 1)
- KXD1 (KxDL motif containing 1)
- MAPK13 (mitogen-activated protein kinase 13)
- NUDT7 (nudix hydrolase 7)
- ODR4 (odr-4 GPCR localization factor homolog)
- OXCT1 (3-oxoacid CoA-transferase 1)
- P4HA2 (prolyl 4-hydroxylase subunit alpha 2)
- PDE4DIP (phosphodiesterase 4D interacting protein)
- POP4 (POP4 ribonuclease P/MRP subunit)
- RFC2 (replication factor C subunit 2)
- SLC19A4P (solute carrier family 19 member 4, pseudogene)
- TIMM17B (translocase of inner mitochondrial membrane 17B)
- ZNF787 (zinc finger protein 787)
- ZNF79 (zinc finger protein 79)
- ZNHIT3 (zinc finger HIT-type containing 3)
- ZNHIT6 (zinc finger HIT-type containing 6)
